Organism: Homo sapiens
Source: Harmonizome dataset Carcinogenome Chemical Perturbation Carcinogenicity Signatures
Set type: small molecule perturbation
Association: gene-small molecule perturbation associations by differential expression of gene following small molecule perturbation
Measurement: gene expression by L1000 assay

Increased expression (30):
- HBA1 (hemoglobin subunit alpha 1)
- EIF1AY (eukaryotic translation initiation factor 1A Y-linked)
- CCL2 (C-C motif chemokine ligand 2)
- KDM5D (lysine demethylase 5D)
- USP9Y (ubiquitin specific peptidase 9 Y-linked)
- FCHO1 (FCH and mu domain containing endocytic adaptor 1)
- HBB (hemoglobin subunit beta)
- ZFY (zinc finger protein Y-linked)
- DDX3Y (DEAD-box helicase 3 Y-linked)
- TLR4 (toll like receptor 4)
- NLGN4Y (neuroligin 4 Y-linked)
- UTY (ubiquitously transcribed tetratricopeptide repeat containing, Y-linked)
- ACAA1 (acetyl-CoA acyltransferase 1)
- CFI (complement factor I)
- RTP4 (receptor transporter protein 4)
- CASP10 (caspase 10)
- DUOX2 (dual oxidase 2)
- ART3 (ADP-ribosyltransferase 3 (inactive))
- SLC15A3 (solute carrier family 15 member 3)
- VNN2 (vanin 2)
- DCN (decorin)
- GPR65 (G protein-coupled receptor 65)
- BCO1 (beta-carotene oxygenase 1)
- PROZ (protein Z, vitamin K dependent plasma glycoprotein)
- GIMAP6 (GTPase, IMAP family member 6)
- CASP1 (caspase 1)
- CBLIF (cobalamin binding intrinsic factor)
- P2RY13 (purinergic receptor P2Y13)
- CCNC (cyclin C)
- FPR2 (formyl peptide receptor 2)

Decreased expression (19):
SMC1A, SLC35F2, LOC124905557, COG7, MAPK13, PUDP, TRAPPC3, KDM6A, KDM5C, UBA1, PSIP1, ZRSR2, GDF15, USP9X, PNPLA4, STAMBP, SIX1, MRPS15, DNM1L

Set: CRCGN015_MCF10A.WT.HP_24H:C11
cimetidine 33.32 um perturbation at 24 h in MCF10A.WT.HP (Carcinogenome)
